Organism: Homo sapiens
Source: Enrichr library Table Mining of CRISPR Studies
Set type: hits from tables of published CRISPR screens

Genes (200):
ABCA6, ABCA9, ADAM8, ADI1, AHNAK, AHNAK2, AIFM3, AKAP12, AMOTL1, ANKUB1, ANXA2, APPL2, ARMH4, ATP10A, BCL3, BDNF, BST2, BTBD17, BTC, CACNG5, CALB1, CALCA, CARNS1, CBLN4, CCDC13,
CCHCR1, CCL2, CCN1, CD300LF, CD44, CDH22, CEBPD, CFAP100, CH25H, CHN1, CHST5, CLCF1, COL16A1, COL7A1, CXCL10, CYGB, DAB2, DLL3, ECM1, EGR1, EGR2, EMP1, ENHO, EPN2, FAAH,
FAM234A, FGF18, FGFR4, FGL2, FLNC, FN1, FN3K, FOLH1, FOS, FOSB, FOSL2, FSTL4, GADD45B, GADD45G, GCNT2, GDPD2, GLDN, GMNC, GNAI1, GPD1, GPR12, GPR151, GPR34, GRHL1, GRHPR,
GRM3, GSTM1, HAPLN1, HAS2, HHIP, HMGA1, HMOX1, HPCA, HSPB1, HTR1A, IER2, IER3, IER5L, IFIT1, IFIT3, IL11, INHBA, IRF7, IRGM, ITGA1, ITGA2B, ITGA5, ITGA7, ITPKA, KCTD4,
KDM6B, KLK6, KLK9, LAYN, LIN7B, LPL, LRTM2, MACROD1, MAMSTR, MAP3K6, MAP6D1, MCHR1, MIR132, MIR212, MSR1, MTURN, MX1, MYC, MYH14, NDST1, NEDD9, NKAIN4, NLRC5, NPAS4, NPTX2,
NRGN, NTSR2, NWD1, ODC1, OLFML1, P2RY12, PACSIN3, PANTR1, PANX2, PAQR7, PARP3, PEAK1, PHGDH, PIEZO2, PIGZ, PLAUR, PLCE1, PLIN3, PLK5, PLS1, PPP1R1B, PRODH, PRRG1, PTGS2, PTX3,
RAI14, RASGEF1C, RASIP1, RASL11A, RHOJ, RLBP1, RNF125, RTP4, S1PR3, SDC1, SELPLG, SERPINE1, SHISA8, SHROOM2, SLC10A6, SLC25A18, SLC27A1, SLC2A5, SLC39A14, SLC5A3, SNHG15, SOCS2, SOCS3, SOWAHA, SPHK1,
SPP1, SPRED3, SRXN1, STRIP2, SULT1A1, SUSD5, SV2C, THBD, TIMP1, TLE2, TM4SF1, TMEM191C, TMEM255B, TNC, TNFRSF12A, TPBG, TPPP3, TRAF4, TRIB1, TRIM59, TSPAN4, TUBB6, UCN2, VGF, WWTR1

Set: Glia mtle kainic intracortical injection, PMC6936816 (Table2)
Study: PMC6936816
